Set: LJP005 SKBR3 24H-YM-201636-10
Species: Homo sapiens
Database: Enrichr library LINCS L1000 Chem Pert
Set type: genes differentially expressed after treatment with a drug or compound
Resource: https://clue.io/

Up-regulated or higher (74):
- PCNA (proliferating cell nuclear antigen)
- ERBB3 (erb-b2 receptor tyrosine kinase 3)
- IRS2 (insulin receptor substrate 2)
- EPHA3 (EPH receptor A3)
- CTSL (cathepsin L)
- CFD (complement factor D)
- CEMIP (cell migration inducing hyaluronidase 1)
- RRAGD (Ras related GTP binding D)
- TMEM63A (transmembrane protein 63A)
- CST1 (cystatin SN)
- TARBP1 (tRNA guanosine 2 -O-methyltransferase TARBP1)
- CBR3 (carbonyl reductase 3)
- S100P (S100 calcium binding protein P)
- MVP (major vault protein)
- THY1 (Thy-1 cell surface antigen)
- ELAPOR1 (endosome-lysosome associated apoptosis and autophagy regulator 1)
- HMGCS1 (3-hydroxy-3-methylglutaryl-CoA synthase 1)
- SQSTM1 (sequestosome 1)
- GOLGA8A (golgin A8 family member A)
- SLC12A2 (solute carrier family 12 member 2)
- MAN1A1 (mannosidase alpha class 1A member 1)
- COL15A1 (collagen type XV alpha 1 chain)
- SCGB2A2 (secretoglobin family 2A member 2)
- RAP1GAP (RAP1 GTPase activating protein)
- RPS4Y1 (ribosomal protein S4 Y-linked 1)
- LCN2 (lipocalin 2)
- QPRT (quinolinate phosphoribosyltransferase)
- KCNJ2 (potassium inwardly rectifying channel subfamily J member 2)
- APOD (apolipoprotein D)
- CEACAM5 (CEA cell adhesion molecule 5)
- CDKN1C (cyclin dependent kinase inhibitor 1C)
- PROM1 (prominin 1)
- CD55 (CD55 molecule (Cromer blood group))
- MAB21L2 (mab-21 like 2)
- HNRNPD (heterogeneous nuclear ribonucleoprotein D)
- GLRX (glutaredoxin)
- LAMP2 (lysosome associated membrane protein 2)
- SAT1 (spermidine/spermine N1-acetyltransferase 1)
- TFAP2C (transcription factor AP-2 gamma)
- SCNN1A (sodium channel epithelial 1 subunit alpha)
- HADHA (hydroxyacyl-CoA dehydrogenase trifunctional multienzyme complex subunit alpha)
- CD9 (CD9 molecule)
- LXN (latexin)
- FXYD3 (FXYD domain containing ion transport regulator 3)
- NUPR1 (nuclear protein 1, transcriptional regulator)
- PXDN (peroxidasin)
- JADE2 (jade family PHD finger 2)
- ZKSCAN1 (zinc finger with KRAB and SCAN domains 1)
- WDR45 (WD repeat domain 45)
- DYNLT3 (dynein light chain Tctex-type 3)
- GALNT7 (polypeptide N-acetylgalactosaminyltransferase 7)
- GRN (granulin precursor)
- CD99 (CD99 molecule (Xg blood group))
- SLC67A1 (solute carrier family 67 member 1)
- LDLR (low density lipoprotein receptor)
- NUCB2 (nucleobindin 2)
- DDIT4 (DNA damage inducible transcript 4)
- BNIP3L (BCL2 interacting protein 3 like)
- SCD (stearoyl-CoA desaturase)
- CEACAM6 (CEA cell adhesion molecule 6)
- PLCB4 (phospholipase C beta 4)
- MME (membrane metalloendopeptidase)
- DSP (desmoplakin)
- PAPSS2 (3'-phosphoadenosine 5'-phosphosulfate synthase 2)
- MLPH (melanophilin)
- STXBP2 (syntaxin binding protein 2)
- PRR15L (proline rich 15 like)
- KLF4 (KLF transcription factor 4)
- CALML5 (calmodulin like 5)
- MFAP5 (microfibril associated protein 5)
- BACE2 (beta-secretase 2)
- S100A14 (S100 calcium binding protein A14)
- WIPI1 (WD repeat domain, phosphoinositide interacting 1)
- GREM1 (gremlin 1, DAN family BMP antagonist)

Down-regulated or lower (41):
- STMN1 (stathmin 1)
- CCL5 (C-C motif chemokine ligand 5)
- CDC20 (cell division cycle 20)
- ADGRG2 (adhesion G protein-coupled receptor G2)
- ID1 (inhibitor of DNA binding 1)
- P3H2 (prolyl 3-hydroxylase 2)
- EGFR (epidermal growth factor receptor)
- HMGN3 (high mobility group nucleosomal binding domain 3)
- PLK1 (polo like kinase 1)
- DCK (deoxycytidine kinase)
- ALDH1A1 (aldehyde dehydrogenase 1 family member A1)
- CCND3 (cyclin D3)
- IGLL1 (immunoglobulin lambda like polypeptide 1)
- CPM (carboxypeptidase M)
- PRMT1 (protein arginine methyltransferase 1)
- PFKP (phosphofructokinase, platelet)
- CCNB2 (cyclin B2)
- CHEK2 (checkpoint kinase 2)
- EMX2 (empty spiracles homeobox 2)
- PDGFC (platelet derived growth factor C)
- TSPAN12 (tetraspanin 12)
- CCNA2 (cyclin A2)
- ATF5 (activating transcription factor 5)
- RUVBL2 (RuvB like AAA ATPase 2)
- BANF1 (barrier to autointegration nuclear assembly factor 1)
- EZH2 (enhancer of zeste 2 polycomb repressive complex 2 subunit)
- ANP32E (acidic nuclear phosphoprotein 32 family member E)
- CP (ceruloplasmin)
- CDC42 (cell division cycle 42)
- TSPAN8 (tetraspanin 8)
- BIRC5 (baculoviral IAP repeat containing 5)
- ITM2A (integral membrane protein 2A)
- YKT6 (YKT6 vesicular SNARE protein)
- NAV3 (neuron navigator 3)
- ID4 (inhibitor of DNA binding 4)
- AURKA (aurora kinase A)
- NECTIN3 (nectin cell adhesion molecule 3)
- EREG (epiregulin)
- CYCS (cytochrome c, somatic)
- GPX3 (glutathione peroxidase 3)
- CLU (clusterin)
